BRD-K37687095_AZD-8330_MDAMB231_3_h_0.12_um
Homo sapiens, Harmonizome dataset LINCS L1000 CMAP Signatures of Differentially Expressed Genes for Small Molecules

Set type: small molecule perturbation
Association: gene-small molecule associations by differential expression of gene following small molecule perturbation
Measurement: gene expression by L1000 assay

Increased expression (23):
1060P11.3, ALDH1A1, CDKN1B, CRIP1, CYP1B1, DAPK1, DMD, EAPP, FTH1, GPRC5B, HMGN3, HSPA2, IL1R2, LTF, MXRA5, NAT1, ODAM, PEX11A, PIR, PTP4A3, S100A8, SULF1, TWIST1

Decreased expression (54):
- ANXA6 (annexin A6)
- AREG (amphiregulin)
- CCN1 (cellular communication network factor 1)
- CCN2 (cellular communication network factor 2)
- CD58 (CD58 molecule)
- CDC42BPA (CDC42 binding protein kinase alpha)
- CEACAM6 (CEA cell adhesion molecule 6)
- COTL1 (coactosin like F-actin binding protein 1)
- CYP2B7P (cytochrome P450 family 2 subfamily B member 7, pseudogene)
- DUSP6 (dual specificity phosphatase 6)
- ENC1 (ectodermal-neural cortex 1)
- FABP5 (fatty acid binding protein 5)
- FOSL1 (FOS like 1, AP-1 transcription factor subunit)
- FZD1 (frizzled class receptor 1)
- GALNT7 (polypeptide N-acetylgalactosaminyltransferase 7)
- GPRC5A (G protein-coupled receptor class C group 5 member A)
- HBEGF (heparin binding EGF like growth factor)
- IER2 (immediate early response 2)
- IER3 (immediate early response 3)
- IGFBP2 (insulin like growth factor binding protein 2)
- JUN (Jun proto-oncogene, AP-1 transcription factor subunit)
- KRT18 (keratin 18)
- LDLR (low density lipoprotein receptor)
- LIF (LIF interleukin 6 family cytokine)
- LPP (LIM domain containing preferred translocation partner in lipoma)
- LRIG1 (leucine rich repeats and immunoglobulin like domains 1)
- MACF1 (microtubule actin crosslinking factor 1)
- MIR22HG (MIR22 host gene)
- MYBL1 (MYB proto-oncogene like 1)
- MYC (MYC proto-oncogene, bHLH transcription factor)
- NBL1 (NBL1, DAN family BMP antagonist)
- PEG10 (paternally expressed 10)
- PHLDA1 (pleckstrin homology like domain family A member 1)
- PHLDA2 (pleckstrin homology like domain family A member 2)
- PLAGL1 (PLAG1 like zinc finger 1)
- PLAU (plasminogen activator, urokinase)
- PMAIP1 (phorbol-12-myristate-13-acetate-induced protein 1)
- RGCC (regulator of cell cycle)
- RNF128 (ring finger protein 128)
- S100P (S100 calcium binding protein P)
- SCGB1A1 (secretoglobin family 1A member 1)
- SF1 (splicing factor 1)
- SFTPB (surfactant protein B)
- SFTPC (surfactant protein C)
- SMURF2 (SMAD specific E3 ubiquitin protein ligase 2)
- SOX9 (SRY-box transcription factor 9)
- SPRY2 (sprouty RTK signaling antagonist 2)
- STX1A (syntaxin 1A)
- TFF3 (trefoil factor 3)
- TSPAN5 (tetraspanin 5)
- TTC3 (tetratricopeptide repeat domain 3)
- TTN (titin)
- VCL (vinculin)
- VEGFA (vascular endothelial growth factor A)
